pentolinium
Homo sapiens, Harmonizome dataset LINCS L1000 CMAP Chemical Perturbation Consensus Signatures

Set type: small molecule perturbation
Association: gene-small molecule associations by differential expression of gene following small molecule perturbation
Measurement: gene expression by L1000 assay

Increased expression (30):
- EPHB2 (EPH receptor B2)
- EPHA3 (EPH receptor A3)
- RPGRIP1 (RPGR interacting protein 1)
- MARCKSL1 (MARCKS like 1)
- CDHR1 (cadherin related family member 1)
- SLC26A4 (solute carrier family 26 member 4)
- TEX28 (testis expressed 28)
- CRYGA (crystallin gamma A)
- DGKQ (diacylglycerol kinase theta)
- NKX3-2 (NK3 homeobox 2)
- BFSP2 (beaded filament structural protein 2)
- GPA33 (glycoprotein A33)
- NEUROD4 (neuronal differentiation 4)
- HROB (homologous recombination factor with OB-fold)
- GUCY2C (guanylate cyclase 2C)
- EPS8L3 (EPS8 signaling adaptor L3)
- MUC2 (mucin 2, oligomeric mucus/gel-forming)
- SUV39H1 (SUV39H1 histone lysine methyltransferase)
- CCDC70 (coiled-coil domain containing 70)
- OLFM4 (olfactomedin 4)
- HDAC1 (histone deacetylase 1)
- GDF9 (growth differentiation factor 9)
- COL13A1 (collagen type XIII alpha 1 chain)
- SMAD9 (SMAD family member 9)
- FOXB1 (forkhead box B1)
- TPSG1 (tryptase gamma 1)
- SOX21 (SRY-box transcription factor 21)
- GALNT8 (polypeptide N-acetylgalactosaminyltransferase 8)
- ECEL1 (endothelin converting enzyme like 1)
- PPIEL (peptidylprolyl isomerase E like (pseudogene))

Decreased expression (10):
TNFRSF1A, CASP10, NR3C1, MIA2, GP1BB, POLR2I, COQ8A, SIRT3, TCAP, KCNMB3
